CPC012 PC3 6H-BRD-K16290432-10.0
Homo sapiens, Enrichr library LINCS L1000 Chem Pert

Set type: genes differentially expressed after treatment with a drug or compound
Resource: https://clue.io/

Up-regulated or higher (22):
- CA4 (carbonic anhydrase 4)
- EGOT (eosinophil granule ontogeny transcript)
- HSPH1 (heat shock protein family H (Hsp110) member 1)
- PTK2B (protein tyrosine kinase 2 beta)
- BLK (BLK proto-oncogene, Src family tyrosine kinase)
- GGA1 (golgi associated, gamma adaptin ear containing, ARF binding protein 1)
- VAT1 (vesicle amine transport 1)
- C5 (complement C5)
- NXT1 (nuclear transport factor 2 like export factor 1)
- ZNF287 (zinc finger protein 287)
- CLDN7 (claudin 7)
- CACNA1D (calcium voltage-gated channel subunit alpha1 D)
- SOX11 (SRY-box transcription factor 11)
- ATXN7L1 (ataxin 7 like 1)
- ADH5 (alcohol dehydrogenase 5 (class III), chi polypeptide)
- DYNC1LI2 (dynein cytoplasmic 1 light intermediate chain 2)
- CEP135 (centrosomal protein 135)
- ERBB3 (erb-b2 receptor tyrosine kinase 3)
- GPAA1 (glycosylphosphatidylinositol anchor attachment 1)
- SGF29 (SAGA complex associated factor 29)
- BABAM2 (BRISC and BRCA1 A complex member 2)
- IFNA2 (interferon alpha 2)

Down-regulated or lower (35):
- ACOX1 (acyl-CoA oxidase 1)
- ALDH3A2 (aldehyde dehydrogenase 3 family member A2)
- APMAP (adipocyte plasma membrane associated protein)
- BCAR3 (BCAR3 adaptor protein, NSP family member)
- BNIP3 (BCL2 interacting protein 3)
- CDK16 (cyclin dependent kinase 16)
- CYP1A2 (cytochrome P450 family 1 subfamily A member 2)
- FGFR4 (fibroblast growth factor receptor 4)
- HSPG2 (heparan sulfate proteoglycan 2)
- HTR2C (5-hydroxytryptamine receptor 2C)
- HTR3A (5-hydroxytryptamine receptor 3A)
- HTR5A (5-hydroxytryptamine receptor 5A)
- IDH1 (isocitrate dehydrogenase (NADP(+)) 1)
- IFT122 (intraflagellar transport 122)
- IFT74 (intraflagellar transport 74)
- IMPDH1 (inosine monophosphate dehydrogenase 1)
- ITCH (itchy E3 ubiquitin protein ligase)
- ITIH4 (inter-alpha-trypsin inhibitor heavy chain 4)
- KRT31 (keratin 31)
- LOC100508797
- LPCAT4 (lysophosphatidylcholine acyltransferase 4)
- MYO1F (myosin IF)
- NOX4 (NADPH oxidase 4)
- NPAS2 (neuronal PAS domain protein 2)
- NPM1 (nucleophosmin 1)
- NPM3 (nucleophosmin/nucleoplasmin 3)
- NRG1 (neuregulin 1)
- PATJ (PATJ crumbs cell polarity complex component)
- PLEKHH3 (pleckstrin homology, MyTH4 and FERM domain containing H3)
- POU3F2 (POU class 3 homeobox 2)
- PREPL (prolyl endopeptidase like)
- PUS7L (pseudouridine synthase 7 like)
- TAF6 (TATA-box binding protein associated factor 6)
- TEAD3 (TEA domain transcription factor 3)
- TMEM106C (transmembrane protein 106C)
